Organism: Homo sapiens
Source: CM4AI KOLF21J CRISPRi Gene Perturbation Atlas, Harmonizome

Up-regulated genes (265):
AANAT, ABCG5, ABCG8, ABHD12, ABRACL, ACE2, ADAT3, ADRB1, AFMID, AIPL1, ALKBH2, AMN, ANGPTL4, ANKRD17, ANKRD63, ARHGAP20, ARHGAP26, ARHGAP6, ARR3, ART1, ASB1, ASB17, ATG4C, AXDND1, BANF2,
BIN2, BRICD5, BSDC1, C16orf46, C1orf146, C20orf204, C2CD4B, C9, CACNA2D4, CACNG3, CCDC60, CCDC87, CD177, CD27, CD48, CD8B, CDC27, CFAP119, CFAP74, CIMIP2B, CIMIP3, CISH, CLEC9A, COL15A1, COLEC10,
COPG1, COQ2, COX16, COX6A2, COXFA4L2, CPLX4, CREB1, CRHR1, CRLF1, CSPP1, CSTA, CSTL1, CT55, CTRL, CWF19L2, DBT, DDX6, DLL4, DMAC1, DMAC2L, DMBX1, DNAJC22, DNAJC5G, DOK2, DRC10,
DSG3, DUSP7, DUSP9, ENO3, ENPP1, ENPP6, EPB41, FABP5, FAM153A, FAM229A, FAM90A26, FBXO5, FCRLB, FGF4, FGFBP1, FIGNL1, FOXA2, FRAT2, FRG2C, FSCN3, FXYD1, FZD8, GARIN6, GBA3, GCSAM,
GLIPR1L2, GPD1, GPR146, GPR149, GPR85, GPRASP3, GRIN2C, GRK7, GTPBP6, H2AZ2, HAS1, HM13, HMX3, HTR5A, ICAM2, IRF3, IRF8, JUND, KCNH3, KCNH7, KCNIP3, KCNRG, KCNS1, KCTD8, KHDC3L,
KIAA1210, KIF27, KLK12, LARP6, LCN2, LGALS14, LGALS2, LILRB5, LMX1B, LOC124902436, LRRC32, LRRC53, LSM7, LTBP2, LY96, MAP1LC3C, MAPK11, MDFIC2, METTL21C, MGST1, MLN, MOB3B, MOG, MORF4L1, MPPED2,
MPV17L2, MS4A13, MSANTD1, MSL3, MTRF1, MYBL1, MYOM2, NEU1, NFE2, NGB, NIBAN3, NMRK2, NOTCH2NLB, NPAS4, NPHS2, NT5DC4, NUCLEOLIN, OCM, OOSP3, OR11G2, OR13A1, OR13G1, OR2AT4, OR52H1, OSBPL7,
OXA1L, P2RY2, PABIR1, PAG1, PAX7, PDE12, PFN4, PGLYRP2, PGR, PIM1, PKP3, PLET1, PNMA8B, PNN, POTEI, POTEJ, PPEF2, PPP1R14D, PRAMEF20, PRKCE, PRR4, PRRT4, PTGER4, PUDP, RAB10,
RANBP3, RAPSN, RD3, RDH10, RESF1, RGS11, RHOJ, RIIAD1, RIOK1, RNF113B, RNF17, RPGRIP1, SCOC, SEPTIN12, SERPINB8, SERPINE1, SHB, SHLD2, SKOR2, SLC10A6, SLC52A1, SLC6A18, SLC6A9, SLC7A7, SMAD3,
SMIM12, SNTB2, SOX18, SPAG8, SPEF1, STEAP4, STKLD1, STMN2, SYCP3, TAGLN2, TAL2, TBX15, TCEA3, TCN1, TCP11, TFEB, TGM6, THPO, TMEM114, TMEM151A, TMEM156, TMEM82, TRIM31, TRIM74, TSSK4,
TUBB8, TWIST1, TXNDC8, UBB, UCP1, UGT2A1, USP20, VANGL2, ZBTB45, ZGLP1, ZNF277, ZNF436, ZNF619, ZNF648, ZSCAN5B

Silenced gene: GNL2
